CRCGN017_MCF10A.WT.HP_24H:N12
Homo sapiens, Harmonizome dataset Carcinogenome Chemical Perturbation Carcinogenicity Signatures

griseofulvin 11.17 um perturbation at 24 h in MCF10A.WT.HP (Carcinogenome)

Set type: small molecule perturbation
Association: gene-small molecule perturbation associations by differential expression of gene following small molecule perturbation
Measurement: gene expression by L1000 assay

Increased expression (47):
SSBP2, WFS1, CXCL2, COL11A1, CDKN1B, TRAM2, EFHC1, GARRE1, PLS1, WDR7, CHN1, EMP2, SMIM40, HLA-DRA, NME5, DYNC2LI1, ADRB2, RALA, CD83, GET1, PSME3IP1, PLAAT2, ANKRD55, PRKRA, TBC1D31,
ZNF33B, PLEKHF2, CDH11, CETN2, ADAT1, LOC105379278, TBPL1, GHR, MTRF1, SMPDL3A, PHKG2, ITGB3BP, DUSP11, GUCY1B1, ACYP2, FUT1, WHR1, CCDC102B, MNS1, TCTN1, ZNF34, TCEAL1

Decreased expression (52):
- CD320 (CD320 molecule)
- HEATR1 (HEAT repeat containing 1)
- MSN (moesin)
- KRT14 (keratin 14)
- TUBA4A (tubulin alpha 4a)
- PCNA (proliferating cell nuclear antigen)
- PPIC (peptidylprolyl isomerase C)
- ABCF3 (ATP binding cassette subfamily F member 3)
- PFN1 (profilin 1)
- STXBP2 (syntaxin binding protein 2)
- BASP1 (brain abundant membrane attached signal protein 1)
- AKT1 (AKT serine/threonine kinase 1)
- RPS6KA1 (ribosomal protein S6 kinase A1)
- ETFB (electron transfer flavoprotein subunit beta)
- GALE (UDP-galactose-4-epimerase)
- ADGRG1 (adhesion G protein-coupled receptor G1)
- CARMIL1 (capping protein regulator and myosin 1 linker 1)
- STK25 (serine/threonine kinase 25)
- TM9SF3 (transmembrane 9 superfamily member 3)
- NOP56 (NOP56 ribonucleoprotein)
- XPO7 (exportin 7)
- OXA1L (OXA1L mitochondrial inner membrane insertase)
- XPNPEP1 (X-prolyl aminopeptidase 1)
- PLOD3 (procollagen-lysine,2-oxoglutarate 5-dioxygenase 3)
- SNRPB (small nuclear ribonucleoprotein polypeptides B and B1)
- SEMA4D (semaphorin 4D)
- TIMM44 (translocase of inner mitochondrial membrane 44)
- AMDHD2 (amidohydrolase domain containing 2)
- EIF4G1 (eukaryotic translation initiation factor 4 gamma 1)
- PANK2 (pantothenate kinase 2)
- CHERP (calcium homeostasis endoplasmic reticulum protein)
- ANKRD40 (ankyrin repeat domain 40)
- UQCR10 (ubiquinol-cytochrome c reductase, complex III subunit X)
- ZNF358 (zinc finger protein 358)
- PTDSS2 (phosphatidylserine synthase 2)
- DDRGK1 (DDRGK domain containing 1)
- AURKB (aurora kinase B)
- GSTP1 (glutathione S-transferase pi 1)
- DYNC1H1 (dynein cytoplasmic 1 heavy chain 1)
- BAD (BCL2 associated agonist of cell death)
- FAM174C (family with sequence similarity 174 member C)
- CCT5 (chaperonin containing TCP1 subunit 5)
- PFAS (phosphoribosylformylglycinamidine synthase)
- JPT1 (Jupiter microtubule associated homolog 1)
- FSTL3 (follistatin like 3)
- POLD4 (DNA polymerase delta 4, accessory subunit)
- ITPA (inosine triphosphatase)
- NOC4L (nucleolar complex associated 4 homolog)
- TGFBR2 (transforming growth factor beta receptor 2)
- IGFBP6 (insulin like growth factor binding protein 6)
- BSG (basigin (Ok blood group))
- CDK2AP2 (cyclin dependent kinase 2 associated protein 2)
